Organism: Mus musculus
Source: Enrichr library Ligand Perturbations from GEO
Set type: genes differentially expressed after treatment with a ligand
Resource: http://www.ncbi.nlm.nih.gov/geo/

Up-regulated or higher (394):
Rab5if, 1110038B12Rik, 2310022B05Rik, 2510039O18Rik, 4833439L19Rik, Ackr3, Actg1, Actn4, Actr10, Actr3, Adamts1, Adamts4, Adh1, Adm, Adrb2, Ahsa1, Akirin1, Akr1c14, Akt1, Aldh1a2, Alyref, Angptl4, Anp32b, Anxa2, Aqp5,
Arpc1b, Atf3, Atf4, Atf5, Atp1a1, Atp5f1b, Atp5mk, Axin2, Bag2, Bag5, BC048507, Bcar1, Bcat1, Bccip, Bcl6, Bicd2, Bloc1s4, Brd2, Bst2, Btg2, C1qbp, C3, Cacna1g, Cacybp, Caskin2,
Ccdc86, Ccn1, Cct2, Cct5, Cct7, Cct8, Cdc42ep1, Cdr2l, Cebpb, Cebpd, Chchd1, Chchd2, Chsy1, Ciao2b, Ckb, Cldn7, Clec10a, Clic1, Cnbp, Cnn1, Cnn2, Col6a4, Col8a2, Cox5a, Cox6a1,
Creld2, Crip2, Crispld2, Csnk1a1, Csrp1, Ctps1, Ctr9, Ctsb, Cxxc5, Cycs, D430019H16Rik, D630039A03Rik, Dab2ip, Dctn6, Ddx17, Ddx5, Dennd2a, Dhx15, Dio3, Dnaja1, Dnajb1, Dnttip2, Dok7, Dusp1, Dusp2,
Dusp6, Dynll1, E2f6, Egr1, Ehd1, Eif1, Eif1b, Eif2s2, Eif3g, Eif3j1, Eif4a1, Eif4h, Emc4, Erh, Errfi1, Ets2, Eva1a, Exosc6, Ezr, F3, Fbl, Fbln2, Fbxo31, Fkbp4, Fos,
Fpgs, Gadd45a, Gadd45g, Gas6, Gdf15, Selenok-ps1, Zfp469, Gnl2, Gpx1, Gpx4, Greb1, Gsn, Gtf2f1, H2-K1, H2-Q4, H2ax, Hba-a1, Hba-a2, Hbb-bt, Hbegf, Herpud1, Hey1, Hk2, Hmga1, Hnrnpa2b1,
Hnrnpa3, Hnrnpab, Hnrnpf, Hnrnph1, Hnrnph2, Hnrnpm, Hnrnpu, Hrh1, Hsd17b11, Hsp90aa1, Hsp90ab1, Hsp90b1, Hspa5, Hspa8, Hspa9, Hspb1, Hspd1, Hspe1, Hsph1, Htra1, Htra3, Id1, Ier2, Ier3, Ier3ip1,
Ier5, Il11ra1, Inhbb, Isyna1, Jdp2, Jph2, Junb, Jund, Kcns3, Klf10, Klf2, Klf4, Klk1b3, Klk1b5, Krt7, Krt85, Lamb1, Lamtor3, Ldha, Litaf, Lmna, Lrig1, Lrrc58, Lsr, Ltbr,
Lzts2, Mad2l1, Mad2l2, Maff, Magoh, Manf, Map1lc3b, Map2k1, Map7d1, Mapkapk2, Mat2a, Mcl1, Mdh2, Med10, Mesd, Midn, Mknk2, Morf4l2, Mrfap1, Mrpl12, Mrpl20, Mrpl43, Mrto4, Msrb1, Mt2,
Mtch1, Myh9, Myl12b, Myl6, N4bp3, Nab2, Ncor2, Nectin1, Nfe2l1, Nfil3, Nfkbia, Ngdn, Ngfr, Nhp2, Nifk, Nip7, Nme2, Nop2, Nop56, Nop58, Nr4a1, Nrip1, Nxph3, Oaf, Ogn,
P2ry14, P4ha2, Pacsin3, Padi1, Pakap, Pcbp1, Pcna, Pcp4l1, Pdk4, Pdrg1, Pdxk, Perp, Pgam1, Pgf, Phc2, Phf10, Phlda1, Pitpna, Plac9, Plekhg3, Plet1, Plk2, Pno1, Pnp, Polr2l,
Polr2m, Ppan, Pparg, Ppid, Ppp1r14a, Ppp2ca, Ppp2r2d, Pprc1, Prelid3b, Prmt1, Procr, Prpf38a, Prrx2, Psen2, Psmb4, Psmd3, Ptbp1, Ptges, Ptma, Ptpn1, Pycr2, Rab35, Ralb, Raly, Ramp3,
Ran, Ranbp1, Rap1gap2, Rasd1, Rasl2-9, Rbbp7, Rbm17, Rbmxl1, Rheb, Rhoc, Rhou, Rpl15, Rps27l, Rrs1, Sar1a, Saraf, Sarnp, Sbds, Scyl1, Sdf2, Selenok, Serpinh1, Sertad1, Setd2, Sf3a3,
Sfpq, Sgk1, Sh3pxd2a, Slc12a4, Slc16a1, Slc25a5, Slc35b1, Slc39a7, Slc7a5, Snrk, Snrnp27, Snu13, Snx5, Socs1, Socs3, Sphk1, Srf, Srgn, Srrm2, Srsf2, Srsf7, Srsf9, Ss18, Stat5a, Sumo1,
Sumo2, Tbc1d10b, Tesk1, Tex2, Timm10, Timp3, Tiparp, Tlnrd1, Tm4sf1, Tmed9, Tmem200a, Tnfrsf12a, Tnfrsf1a, Tns1, Tpm4, Tppp3, Tpt1, Tra2a, Tra2b, Tspan31, Tuba1c, Tubb2a, Tubb6, Twist2, Txndc17,
Txnrd1, Ubb, Ubc, Ube2e1, Ube2s, Ubtf, Unc45a, Uqcrfs1, Utp3, Vapa, Vasn, Vegfa, Wdr1, Wdr46, Wnt4, Wwc2, Zbtb35, Zfpm1, Zyx

Down-regulated or lower (206):
2410022M11Rik, H2az2, Cldn5, Dbp, Gabarapl1, Rps12, Tgif2, Tbx3, Pagr1a, Haus4, Rps4x, D10Bwg1070e, Rpl39, Gdpd3, Zfp503, Anpep, Mical1, Zbtb12, Ptprz1, Hoxa11, Timp2, Cavin2, Rps16, Zfyve21, Fth1,
Tgfbi, Hyi, H1f2, Eef1a1, Mfge8, Rpl3, Pgrmc1, Rpl28, Rps20, Acaa1a, Plekho1, Rgma, Pbxip1, Wfdc2, Galnt15, Selenbp1, Fance, Fhl1, Echdc2, Cdkn1c, Slc6a6, Rpl38, Ppic, Sfrp2, Hoxa10,
Hic1, Eif3h, Plekhs1, Uba52, Ptgr3, Rpl5, Id2, Mmp11, Rpl12, Dynlt1b, MARC2, Irf6, Pigt, Rps23, Casp2, Cyb5b, 0610009L18Rik, Fzd1, Lars2, Gm6607, Cnppd1, Rspo1, Rps21, Col1a1, Lum,
Sqstm1, Rps7, Rplp1, Rps8, Rpl34, Echs1, Bmf, Rps3, Rpl22, Nod1, Rps28, Rpl36a, Fxyd6, Pcmtd1, Gstm1, Malat1, Thra, Lrig3, Slc25a11, Clmp, Thy1, Nr2f2, Ldhb, Gpi1, Cd83,
Nedd4, 2310010J17Rik, Ifitm1, Hdac5, Myh11, Eeig2, Selenop, Arhgef25, Krt18, Fam193b, Plin2, Polr3gl, Sparcl1, Apcdd1, Acta2, Ccdc80, Txnip, Myl9, Ubald2, Tmem140, Rps18, Ptms, mt-Co2, Rpl26, Bok,
Grb7, Pamr1, Rps27, Cox17, Meis2, Sirt3, Esr1, Antkmt, Fam111a, Rpl18a, Slc39a4, Rarres2, Rpl30, Jchain, Cirbp, Rpl9, Btg1, Kcnj8, Ak3, Ctdsp1, Pdgfra, Rps27a, Matn2, Krtap4-6, Rpl37a,
Rpl19, Rab7b, Gmpr, Chchd10, Igf2r, Slc7a8, Cox7a2l, Fbxo32, Dcn, Igfbp7, Gm9757, Selenbp2, Lrrc17, Rpl27, Anapc5, Rps14, Mgp, Maf, P2rx7, Pabpc1, Gm13777, Gata2, Fam171a2, Mmp14, Zbtb4,
Grcc10, Grn, Nbl1, Rgs2, Rpl36, Pigc, Rps29, Marcks, Dusp26, Gstm3, Cox6c, Crybg3, Rpl17, Oxct1, Fau, Gng11, Snhg18, Acbd4, Rpl11, Rin2, Rplp2, Adgra2, Rack1, Pdlim3, Col1a2,
Rpl13a, Rabac1, Rps5, Cbr3, Rpl8, Hbp1

Gene set: estradiol_mouse_uterus_GSE23072_ligand:75
Study: GSE23072
